# troleandomycin-1885

Organism: Homo sapiens
Source: Harmonizome dataset CMAP Signatures of Differentially Expressed Genes for Small Molecules
Set type: small molecule perturbation
Association: gene-small molecule associations by differential expression of gene following small molecule perturbation
Measurement: gene expression by microarray

Increased expression (96):
AAMDC ACAN AK1 ANKRD12 ARHGEF2 ASCL1 ATP2B4 ATP2C1 ATP8B2 AXIN1 BCORL1 BICD1 CCPG1 CDC42EP1 CMKLR2 DCN DENND2B DHRS2 DHX9 DNAJC3 DTNA DYRK3 EGLN2 ESRRA EVI5
FMOD GAR1 GIMAP5 GOSR2 GRM4 HAMP HIF1AN HIGD1A HPGD ICA1 IDH2 IKZF1 IL2RG KLHL3 KPNB1 KPTN KRR1 MAP2K3 MARK3 MMP7 MTF1 MUC2 MYL4 MYOC NBL1
NELL2 NKIRAS2 NPM1 NXPE3 OPRPN PADI2 PEX14 PLD2 PPDPF PPFIA3 PPP2R5D PRKAR2A PTPRF RBM48 RBMS1 RECQL5 REPIN1 RHBDF2 RP2 RPL23AP32 RPL23AP7 SAA4 SFTPB SLC11A2 SLC22A14
SLC25A37 SLC5A5 ST20 TCP11L1 TGFB3 THTPA TIMM22 TPT1 TRIM45 TSPAN12 TSPAN15 UBE2D1 UBOX5 URI1 USP34 UTP14A WNT5A YARS2 YIPF4 ZMIZ2 ZNF710

Decreased expression (98):
NOX5, CTNNAL1, BYSL, CEP85, VPS39, CHML, PALS2, IFIT3, TACC3, GAMT, HMGB3P1, ELAVL2, SURF2, TMEM184C, ADAT1, NINJ1, CHRNB2, APLP1, DESI1, ADGRG6, CAND2, KAT2A, IFI30, IFI6, IGFBP6,
ATP6V1G1, ERCC3, KAT2B, NFS1, KIF18A, NDUFA1, CYB5R4, KNTC1, COMMD8, GLOD4, CDC123, CLDND1, TSEN2, NUP93, CD151, MDN1, BACE2, KRT86, MAL, SLC39A1, TENT5A, DGKD, RIDA, RSAD1, STARD13,
ARMC6, SGTA, CEPT1, ZNF189, DDX39A, PRRG2, RRP1, CLK2, ISYNA1, TIMM17B, MAPK3, GNB1L, FXN, STAU2, UCKL1, FEM1C, PSKH1, BCAP31, KDM1A, AP1G2, USP36, TWSG1, P3H1, SLC35E3, SLC39A7,
FOXA1, MECR, DDX41, STRA13, COMMD10, MRPL16, ZDHHC6, EHD3, TBPL1, PFDN1, SIGLEC15, C21orf91, RBM4B, MNS1, SERPINB2, OGDH, C1orf115, HELZ, MAD2L1BP, ADM2, WDR13, TTLL12, TARS2
